Organism: Homo sapiens
Source: Harmonizome dataset LINCS L1000 CMAP Signatures of Differentially Expressed Genes for Small Molecules
Set type: small molecule perturbation
Association: gene-small molecule associations by differential expression of gene following small molecule perturbation
Measurement: gene expression by L1000 assay

Increased expression (46):
GADD45B KRT23 HMOX1 PFKFB3 MT1M JUN PDGFC MT1X FOXO3 AARS1 SLC7A11 1060P11.3 MT1G SGCE DDIT4 IFITM1 CBS STC2 ASNS NRIP1 KDM3A IGF1R VEGFA NFIL3 AUH
GADD45A TSC22D3 RPS4Y1 ARHGEF2 DDIT3 DDX42 MT1E CTH CARS1 PHGDH ADM MT1F MME IFRD1 HNRNPA1 AKAP12 ARG2 CD55 MYC PEG10 KLF9

Decreased expression (10):
HPGD GPX3 NME4 FASTKD5 FABP5 CXCL12 GAL SLPI ANGPT1 PRKCD

Gene set: BRD-K89930444_-666_MCF7_6.0_h_10.0_um
